Set: CPC006 PC3 24H-perhexiline maleate-10.0
Species: Homo sapiens
Database: Enrichr library LINCS L1000 Chem Pert
Set type: genes differentially expressed after treatment with a drug or compound
Resource: https://clue.io/

Up-regulated or higher (18):
ABR, GCLC, COL1A1, CNPPD1, CBLL1, RETREG2, ERGIC3, DNMT3L, NOS3, ABI2, CCR9, SMC1A, PHKB, EDA, NOP14-AS1, EP300, NOLC1, AAK1

Down-regulated or lower (6):
B4GALT7, ECEL1, OXA1L, ASF1A, CDK10, RFX5
